Gene set: karakoline-4297
Species: Homo sapiens
Database: Harmonizome dataset CMAP Signatures of Differentially Expressed Genes for Small Molecules
Set type: small molecule perturbation
Association: gene-small molecule associations by differential expression of gene following small molecule perturbation
Measurement: gene expression by microarray

Increased expression (98):
FOLH1 CACNA2D1 TFR2 ACRV1 KCTD14 CR1 DSTYK H1-4 HTR2A ABCG1 OR7E19P RET MCF2L ANK3 NDUFA2 PRDX2 NR4A1 ZNF280B CEACAM1 PVT1 TRIM25 MYO15B SAYSD1 DEPP1 FLI1
KCNAB2 LLGL1 ITPR3 TENT5C TP53I11 SFTPB MUC3A KCNG1 CDKAL1 EDN1 KIR2DL5A VPS53 ADAMDEC1 EPS8L3 LAT2 SIRT4 ESS2 PRKAR1B PCDHB3 EPM2A RAB40B AIM2 SHOX2 CD58 HMGB3P1
EGR1 DMRT1 RASSF4 PLXNA2 SERPINA7 IGSF6 VDR LCMT2 RNASE2 ZNF507 ESR1 NDUFAF5 HHAT SEC14L4 RAB6B RBFOX1 SUGP1 EIF5A FHL3 ALDOB OSR2 REM1 TNNT2 TAPBP CASP2
CAMK4 AQP4 TMPO QPCTL PKP4 CLCA1 AHI1 RUNX1T1 ACE2 IRF4 ADAMTS7 TBR1 MINK1 SOX2 NECTIN1 RHEB TRMO SCN3B CD40 MTNR1A H1-3 ESRRG GPM6B

Decreased expression (97):
SOX21, CTDP1, ANKFY1, ZNF639, ANP32A-IT1, STRN4, CHST11, USB1, ZNF492, ZNF768, PDPR, CNGA1, ACSS3, BAP1, PRB3, MTCP1, TPST2, PLPPR4, XAF1, AGPAT4, CHM, APOL6, CFAP45, MANBA, NCALD,
CDH7, XDH, CCDC7, WDR62, WNT10B, EYA4, ZNF230, DMBT1, DHX35, CWF19L1, CD82, NTSR1, SERGEF, WFDC2, ABHD18, CBX8, MYLK, ARMCX2, RAI2, RASL11B, KIF13A, SETD1A, MUC7, HOXA7, AHDC1,
ERN2, CHST10, KLHL36, PALM, ERMAP, P2RY4, PREX2, EMSY, DMTN, UNKL, POLR3D, TNS2, UNC93B1, SCN1B, ALOX12, RPA4, KIAA0319L, ZNF426, NABP2, KCNB1, TFAP4, SP1, SYT17, CEP41, OSMR,
CAPN15, RAB3IL1, GRAMD1C, ZNF222, LSM14B, FCER1G, PLEKHG6, CCT6B, MAST3, ALOX12P2, PLEKHB1, LIG4, AXIN1, PLXNB3, TOM1, RSPH14, ZNF862, ZNF573, MFGE8, PITPNM1, ANKRD13C-DT, DLK2
